Mapping Allelome Tissue-Specific Allelic GSE75957 4
Mus musculus, Enrichr library RNAseq Automatic GEO Signatures Mouse

Study: GSE75957
Set type: genes differentially expressed between conditions of a GEO RNA-seq study

Up-regulated or higher (250):
Amn Rbp4 Sigirr Ces2b Entpd8 Mylip Erbb2 Fmo4 Fam20a Uba52rt Dact2 Gramd1b Pklr Timd2 Mcoln3 Timcc Tmem143 Cox7b Rpl27-ps3 Stard4 Serpinf2 Bid Cndp2 Cdc50b Cryz
Snx6 Gm4322 Tma7-ps Mtarc1 Rpl37 Phyhd1 A1cf Acsl1 Ush1c Dynlt1f Psma2 Pls1 Pycr3 Pdzk1 Rpl10-ps3 Hkdc1 Apoc3 Ubb-ps Snx8 Aldob Sec23a Ttr Cldn2 Abcc2 Skic8
Rnf130 Rab3il1 Sowahb 1700102P08Rik Rpl31-ps8 Pecr Esrrg Creb3l3 Bend7 Pepd Ctbs Rida Proz Apob Pla1a Lipa GM17420 Stx7 Pak1 Stard10 Hpn Cyba Angptl8 Nat8 Fgf1
Lratd2 Mfsd1 Snx18 Smlr1 Apoa4 Ctsh Apoa2 Park7 Exoc6 Inpp5f Rab4a Hnf1a Ak3 Bex3 Ndufv3 Psph F10 Ttc32 Slc35f6 Cgn Fmo1 Ephx2 Lrrc74b C1rl Aldh18a1
Atp7b Naip1 Cubn Slc7a9 Smad9 Mtmr11 Sfmbt1 Irf6 Ppp1r14d Gipc2 Prxl2a Ano9 Grb7 Atp5f1c Apom Cdc14b Tmem169 Slc39a4 Gm10177 Atp6v1g1 Ccdc107 Klb Cyp4a12b Cldn12 Foxa2
Pgap1 Sdhd Glul Nr3c2 Fech Tbc1d13 Serp1 Aldh7a1 Sdsl Ferry3 Psat1 Zfp623 Vil1 Myo5b Tceal9 mt-Nd3 Rpl38 Ppp1r21 Aspa Morc4 Apoc2 Syne4 Fga Fem1b Fgg
Fkbp11 Gm18422 Cuedc2 Mrpl40 Selenop Plscr1 Mt1 Bex4 Myo6 Apoa1 Aoc1 Dtnbp1 Otc Galm Rnf141 Rap1gap2 Fabp2 Tmprss2 Afp Cidec Vps26a Atp5if1 Mttp Acot4 Cyp2d26
Dnajc22 RP23-146N20.3 Morf4l2 Lrp2 Ldha Gm12245 Plekhf2 Spns2 Sh2d4a Neu1 Depdc7 Slc6a19 Sft2d2 Greb1l Ttc7 Bex2 C5ar2 Skp1 Atp5mf Gm3336 Serpinb1a Cop1 Tspan13 Pcbd1 Rpl37a
Abhd14b Slc39a5 Mboat1 Creb5 Acot1 Dnajc19 Gpc3 Tmem51 Cdhr2 Gpr39 Fam241b Smarca1 Alg11 Gstm1 Timm8b Npl 2810459M11Rik Smdt1 Tceal8 Spink1 Ambp Hnf4a Sephs2 Rpl14 Rps26-ps1
Impact Mpi Gm14414 Uqcr10 Lactb2 Aldh3a2 Chmp4c Pgm3 Epb41l3 Znrf2 Slc17a4 Mtrnr2l7 Wdr7 Sorl1 Hcn3 Sult1b1 Fbxo22 Ndufa6 Rps18-ps3 Mcoln2 Ppa2 Tmem256 2610528J11Rik Pdcd6 Sord

Down-regulated or lower (250):
Abcc1, Abcc12, Actg-ps1, Adcy7, Adgrg6, Adra2b, Adra2c, Ak8, Aldh1a2, Aldh1a3, Ankrd35, Arhgap31, Arhgef1, Asap2, AU018091, Basp1, Bcorl1, Bend6, Bmper, Btg1c, C1ql2, C2cd2, Ca5b, CAAA01093181.2, Cacna1b,
Caskin1, Ccdc92, Ccr1l1, Cd200, Cdh23, Cdh3, Cdh5, Cdx1, Ceacam11, Ceacam12, Ceacam14, Ceacam23, Ceacam3, Cecr2, Chrdl1, Cmklr1, Cmklr2, Csgalnact1, Csrp1, Ctsm, Ctsr, Dennd2a, Dkkl1, Dlgap4, Dlx3,
Dmrtc1a, Dmrtc1b, Dmrtc1c1, Dmrtc1c2, Dnmt3l, Dock8, Dusp8, Dynll2, Dysf, Efs, Entpd1, Epha8, Ets2, F2r, Fam168a, Fam236e, Fam236f, Fam90a1b, Fblim1, Fhod1, Flt3, Fnbp1, Fnd3c2, Frmd6, Fstl3,
Fthl17a, Gata3, Gbp9, Ghrh, Gjb2, Gm10241, Gm13268, Gm13623, Gm13835, Gm14519, Gm15427, Gm27179, Gm2810, Gm43442, Gm44561, Gm5133, Gm5776, Gm5835, Gm6325, Gm7809, Gm8741, Gm9790, Gpc1, Gpx2, Gvin-ps6,
Hand1, Hdac7, Hic1, Hip1, Hmgn5, Htr1d, Il2rb, Iqsec2, Irs3, Irx4, Itgb3, Itih6, Kcnc4, Kcnj12, Kdg4-ps1, Kremen1, Las1l, Ldoc1, Lepr, Lmod1, Lpar4, Lrrn4, Lrrc38, Lrrc8c, Ly6e,
Magel2, Map1b, Map7d1, Med12l, Mex3b, Mfsd2a, Mgll, Mical3, Micall1, Mme, Mmp28, Msrb3, Myl4, Myo1b, Nacad, Nos2, Notch4, Nrcam, Olr1, Otop1, Pappa2, Pard6g, Pde10a, Pdgfrb, Pea15a,
Pecam1, Pex5l, Phyhipl, Pla2g4d, Pla2g4f, Plat, Plcb4, Pltp, Pou2f3, Ppp1r18, Ppp2r2c, Pramel1, Prkch, Prkd2, Prl2b1, Prl3b1, Prl7a2, Prune2, Psg17, Psg18, Psg19, Psg20, Psg23, Psg25, Psg26,
Psg27, Psg28, Ptpn12, Ptpre, Rasef, Rflna, Rflnb, Rgcc, Rhox10, Rhox12, Rhox6, Rhox9, Rnd2, Rpl15-ps3, Rpl23a-ps3, Rpl36a-ps2, Rps12, Rps25-ps1, Rtn1, Satb1, Sdc3, Sec14l1, Sema3e, Sema3f, Sema7a,
Septin5, Serpinb9d, Serpinb9g, Serpinb9h, Sh3pxd2a, Shisa7, Shroom4, Sin3b, Six2, Slc22a4, Slc26a4, Slc26a7, Slc6a14, Slc7a1, Slc9a2, Snap91, Srgap3, Stk33, Stra6, Sycp1-ps1, Syna, Synb, Syngr1, Syp, Tbc1d4,
Tead3, Tfap2c, Tgfb3, Th, Thbd, Tlcd3b, Tmc5, Tnfaip2, Tnfrsf21, Trank1, Trhr2, Trim62, Trp53i11, Trp63, Tsku, Unc5a, Vamp2, Vgll1, Wasf1, Wipf3, Wnt7b, Zfp1009, Zfp423, Zfp667, Zic3
